Organism: Homo sapiens
Source: Enrichr library LINCS L1000 CRISPR KO Consensus Sigs
Set type: genes differentially expressed after knockdown, knockout, mutation or overexpression of the named gene
Resource: https://maayanlab.cloud/sigcom-lincs/#/Download

Up-regulated or higher (244):
NFATC3, TENT4A, NOTCH2NLA, PHACTR2, TWIST1, MAP7, IGSF3, BEX4, CDIPT, GOLGA8A, LAMB1, GAS1, MAGEA12, PLEKHM1, RASA4, SERPINB5, DUSP7, IGF1R, DRAM1, AMDHD2, FAM193A, AQP1, PGRMC2, KPNB1, ADIPOQ,
GOLGB1, COL15A1, SPRR2B, MAGEA6, CLIC3, TIMP3, IFI27, JUP, PDGFC, SMARCC2, MAEA, NPC1, JMJD6, FAP, TSPAN13, LIMCH1, CTSZ, DKK1, IL1RN, BRD4, EGFL6, AMOTL2, CD72, KRT7, MBD2,
TXLNA, ADH1B, ADCY9, THBS2, BICC1, CXCL13, IER5, AREG, ITIH5, LPIN1, SETD5, TIMP1, RRAGC, SF3B2, SLIT2, MYO6, SLC2A6, NPIPA1, MNT, SEMA3C, EIF5B, NCK2, SVEP1, OXTR, HECA,
TENT5A, ZMIZ1, SLC31A2, PIGG, INHBA, AOC3, FLII, DOCK9, ADO, FILIP1L, TSC22D2, HAUS3, SLC38A1, ADGRF5, MXD4, SLC16A6, PDLIM2, PLIN1, CSK, NFKBIE, RUBCN, RRBP1, FKBP11, AMIGO2, ECM1,
WIPI1, SASH1, CUX1, CHD4, PSCA, SGK1, BAZ2B, HSD17B2, GNG11, SFTPC, SMAD7, IL1B, CXCL14, ZNF750, MPRIP, KRT14, ZNF185, SERTAD2, MTCL1, HEATR1, KANK1, COL10A1, RABEP2, CLEC3B, VWF,
GPNMB, PTGIS, MN1, PRSS8, SPRR1B, PLXNB2, HMOX1, SPRR1A, SPINK2, ADIRF, PTPN13, IL6, PLXND1, GALNT14, PRRC2C, IGF2R, ZSWIM8, NBPF10, MAGEA3, ENPP2, G0S2, ELF5, RFTN1, GAPDH, CHMP2A,
RAB11FIP1, CEBPA, SUSD6, CDR2L, MARF1, ZNF281, SYCP2, EHD3, RUNX3, SCAF11, DAB2, CRK, SCGB2A2, ERG, TNIP2, AKR1C2, CTSA, LRPAP1, SIK1, FBLN2, PLCB4, GNAS, STK39, DPT, SEC62,
KRT16, RBPMS, PAX5, TCF4, GREM1, ARHGEF40, ASPN, SLCO3A1, LRRFIP1, OSBPL2, GUCY1A1, INSR, PROM1, RBMS1, ZDHHC11, SPRR3, LYPD3, HOPX, ELOB, DDX3X, GAREM1, PERP, FAM50A, FCN3, MCOLN1,
PPL, TFAP2C, RHOD, MGLL, PILRB, CDC34, RBP4, CRCT1, KLHL24, SPINT1, TRIO, HSPA1A, CPT1A, MKNK2, APOD, TICAM1, DNAJA3, DLC1, SLC20A1, EFNA1, BLNK, PEG10, CEACAM6, ACTN4, XPC,
HOXC6, MYH11, ITGBL1, DSG3, CCL19, FABP4, ATP9A, TNK2, CRISP3, MEOX1, TACSTD2, HSPB8, DDX21, MFAP5, AQP3, ACSL1, KRT17, UBA1, INPP4B

Down-regulated or lower (244):
DCUN1D4, PTTG1, ENO2, FAR2, SYBU, SPA17, VEGFA, MRPS10, TIMM9, CCNB1, FLOT1, APOC2, FAM171A1, CDC42EP4, NIPSNAP2, FAIM2, MAP2K6, TCEAL2, HAUS4, DIRAS3, NMI, RNF167, TRMT5, MATN2, GCA,
SLN, SNX10, LSM2, ACAT2, AK4, CORO1A, SLC47A1, WFDC2, SELENOW, TMEM14A, AP1S2, AOC1, TSPOAP1, HSPA12A, PLA2G2A, PECR, MYBPC1, EAPP, ENC1, NQO1, BIRC3, MCM6, RNASE6, CLNS1A, CETN2,
SERPINB9, ALOX5AP, BCL11A, BPHL, GAP43, MRPL48, ST3GAL6, CLCA1, PYCARD, SORD, PTPRN2, ZBTB18, KIFAP3, CHI3L1, RPA3, ATP2B4, IL33, CCL20, CNN3, PMP2, RPA2, CD2, TNNT1, LCN2, COL1A2,
RAB6B, DLGAP5, GSTT1, ANXA2, COPS4, CD86, GPX1, LPAR6, HNMT, PAK1, DCK, BTN3A1, PEX2, LYN, CLDND1, THYN1, ACOX2, COL21A1, FABP7, PSPH, PKIA, SOX9, GPM6A, TLR4, SALL1,
TMOD1, NUSAP1, ABCG2, RPS4Y1, MNDA, RBP1, OLFM4, PARM1, MCTP1, NTS, RGS10, POLB, STEAP1, IFITM1, IFT46, CFI, SGMS1, HMGB2, FOS, SCD, DCXR, SUMO3, SST, NRN1, MDK,
ASNSD1, MAP2K5, BIN2, NPY, IGFBP5, CHI3L2, MT3, RARRES1, ITGAM, PRKCA, BEX1, KLHDC3, CSGALNACT1, EIF1AY, FCGBP, TIMM22, PPP3CB, TFF3, COMMD3, DUSP22, NDP, IL2RG, LY6H, IFITM2, APOBEC3G,
VWA5A, EMP3, CCNB1IP1, TMX1, AGT, NAV3, PIR, EVI2A, ARHGAP26, ECI2, LCP2, ARPP19, EPHB2, LTF, SUCLG2, TMEM38B, CA14, PADI2, SV2A, ZDHHC4, ATP1A2, NELL2, TCEAL1, PUF60, CNPY3,
TMEM123, PCP4, LAIR2, ADA2, GPM6B, NUCKS1, SLC4A4, CHL1, SLC2A3, RCBTB2, PEG3, PSRC1, RGS4, TMEM35A, DMAC2L, GFAP, IL7, TMEM14B, ZDHHC6, YWHAH, MMP12, VSNL1, DMD, PLAT, LCP1,
TUBB2A, STMN2, TSPAN7, ALOX5, ADI1, GLO1, HP, CD48, CASP1, GNAO1, SDHAF3, LGR5, POLE2, PSMB9, ZNF277, TEAD4, GRIA2, KDM5D, TMEM231, PLP1, GJA1, PNMA2, SERPINA1, ZNF226, DOK5,
TRIB2, GSAP, LGALS3, PLAAT4, BATF3, ARL3, CX3CR1, SNCAIP, PRIM1, ASRGL1, CCK, RUBCNL, POT1, SCG2, PRUNE2, SRGN, PTX3, CTSH, IKBKE

Set: TAP1
